# Prospect cscs application therapy targeted, PMC6584801 (Table2)

Organism: Homo sapiens
Source: Enrichr library Table Mining of CRISPR Studies
Set type: hits from tables of published CRISPR screens

Genes (9):
- ATXN10 (ataxin 10)
- SNX27 (sorting nexin 27)
- HIBADH (3-hydroxyisobutyrate dehydrogenase)
- MED13L (mediator complex subunit 13L)
- LMO7 (LIM domain 7)
- MDM2 (MDM2 proto-oncogene)
- CGAS (cyclic GMP-AMP synthase)
- MFF (mitochondrial fission factor)
- GPRC5A (G protein-coupled receptor class C group 5 member A)

Study: PMC6584801
